Organism: Homo sapiens
Source: Enrichr library RNAseq Automatic GEO Signatures Human
Set type: genes differentially expressed between conditions of a GEO RNA-seq study

Up-regulated or higher (250):
ABCA1, ABCD1, ABHD16B, ABTB2, AC005154.7, AC006987.4, AC007326.1, AC018463.4, AC073850.6, AC079325.6, ACO1, ACOT9, ADAM15, ADAMTSL4, ADAP2, ADAR, AIFM3, AIM2, ALDH3B1, APOL1, ARHGAP24, ARHGEF17, ARRDC1, ARSB, ASRGL1,
ATP5F1D, ATRIP, BAK1, BATF2, BLVRA, BMP1, BTK, C3AR1, CA5BP1, CAMK1, CAPN3, CCDC200, CCND1, CCRL2, CD101, CD180, CD300LF, CD300LG, CD68, CD74, CDH23, CDK11A, CDYL2, CEACAM1, CEBPA,
CFD, CH17-431G21.1, CHRNB2, CISH, CITED4, CNTN2, CORO7-PAM16, CRB2, CSF1, CST3, CTC-479C5.12, CTD-2179L22.1, CTSL, CTSZ, CYP4F12, DDRGK1, DDX12P, DEGS1, DIO2, DOCK8-AS1, DPRXP4, DTX3L, DUX4L50, DZIP1L, EIF2AK2,
EME1, ENHO, EPSTI1, ETV6, ETV7, EXOC3L1, FAM168A, FAM30B, FBN1, FBP1, FGF11, FNDC10, FO538757.1, FTCDNL1, FUCA2, GORASP1, GPBAR1, GPR162, GRAMD1B, GRIN3A, GRTP1, H4C14, HBEGF, HCG4B, HELZ2,
HHEX, HIC1, HK3, IFI30, IFI44L, IFIT3, IGFLR1, IGHJ3, IGHV1-3, IGHV2-70, IGHV3-33, IGKJ2, IGKJ4, IL17RE, IL1RN, INPP1, INSL6, IRF9, ISG15, ITIH1, KCNJ1, KIAA0513, KIF1C, L3MBTL3, LAP3,
LARP6, LCAT, LDAF1, LMO2, LOC102723475, LRRC37A, LRSAM1, LY6K, MAP3K5, MARCO, MILR1, MLKL, MMP17, MPV17L2, MRTFA, MS4A4E, MTCO3P11, MX2, MYO7A, NACA4P, NADK, NAGK, NAIP, NCOA3, NDOR1,
NDUFS8, NPC2, NPM1P25, NTNG2, OAS1, OAS3, OGFR, OLFM5P, OPRL1, P2RY2, PANK2, PARP14, PARP2, PARP9, PARVG, PFDN2, PLA2G15, PLAGL1, PLD3, PLSCR1, PPP1R26, PRKCE, PSMB9, PTGIR, RARA,
RASA4B, RELT, RIPK3, RP1-130L23.1, RP1-145M24.1, RP11-134F2.8, RP11-411G7.2, RP11-638I2.10, RP11-65E22.2, RP11-98J23.1, RP11-98J23.2, RPS11P6, SAC3D1, SAMD9L, SCIMP, SERPINA1, SETDB1, SH2B3, SLC25A5P1, SLC2A9, SLC49A3, SLC7A7, SMIM12, SMPD3, SNX2,
SNX32, SP100, SP110, SP140, STAC3, STARD8, STAT2, STX16-NPEPL1, STYXL1, SUGP1, SUOX, SYNPR, TAS2R43, TBC1D1, TBC1D2, TCEA2, TCN2, TGFBI, TIMP2, TMEM106A, TNFAIP2, TNFSF13, TOR4A, TP53I3, TRAFD1,
TRIM22, TRIM34, TRIM38, TRIM56, TTC7A, UBE2D4, UGT3A1, ULK4P1, UPF3AP3, UTS2B, UVRAG, VN1R108P, WDR49, WNT3, XKR9, ZBP1, ZDHHC4P1, ZNF333, ZNF358, ZNF385B, ZNF581, ZNF695, ZNG1A, ZNG1C, ZNHIT2

Down-regulated or lower (250):
RPS3A, DDI2, SGCB, CTSF, ZNF600, METTL25, RPS10, RPL30, ANKRD37, RGCC, NFIA, EIF4B, DGKH, RPL27, TBC1D31, TXNDC9, EXOC6B, GIMAP3P, KLRF1, AC094019.4, GPSM2, RP11-32B5.1, ZNF607, FEZ1, ACTR5,
RSL24D1, RPS12, EIF1AY, KANSL1, RPL26, MRPL50, ZNF286B, LNX2, IQSEC3, RPS17, CDK8, RPL39, C9orf40, AJUBA, RAB23, KBTBD6, FAT1, RP11-705C15.2, AKT3, GIMAP5, ANAPC1P1, SLC38A1, STXBP4, RAB6B, EEF1A1P12,
ZNF491, TRIAP1, RPL21, PCBP2, EFCAB7, EML5, ZNF582, RPL7, KIF2A, CAMLG, EEF1A1P11, EEF1B2, EPPK1, RPL5, MAGEE1, MISO1, NEDD4L, TLCD4-RWDD3, GKAP1, RP11-175P19.2, SRSF8, LNPK, MTERF2, RPS27A, ZBED4,
RFX7, FRG1JP, SKAP1, FRG1CP, TRAT1, CNOT6L, LRR1, NUP62CL, BTRC, RPL6, AUTS2, ZNF883, STAT4, RANBP6, RPL34, COXFA4, RPS29, ITK, TRGV7, UQCRB, ASTE1, TRIM32, DCUN1D1, RP11-701H24.9, ATP1B2,
NAP1L3, LRRC37BP1, RPL27A, GLT8D2, NEIL3, FCRL3, COPS2, CAPRIN2, PTPN4, RPL31, SERPINH1, CDHR1, ZNF816, RP11-313J2.1, ADPRHL1, RPS6, ZBTB44, GAPDHP62, MRPL36, ZNF32, SLC7A11, ANKH, RPS15A, RPS14, AXIN2,
RP11-927P21.8, TMEM245, RP1-164L12.1, ZFAND4, POLR2K, WDCP, RFESD, ZNF831, RPL17, AK5, TOMM7, RP11-611O2.3, ZNF829, EEF1A1, SH3GL1P1, ABCC4, VRK1, ATG14, SUGCT, STAM, LRRC37A2, TC2N, FLACC1, PDGFB, SHLD3,
ADAMTS6, RPS24, WRN, RAB39B, NFATC3, ZNF287, MARS2, ME3, SPTA1, ZNF365, FAM217B, RPL41, RBFOX2, RPL11, EVI2A, DPY19L2, CEP70, FCGBP, TMC5, LCK, MTRNR2L13, EEF1G, RPS7, VIPR2, RPS3,
SEC62, SLC26A3, CXCL8, MYBL1, ARL17B, TCEA1P4, RPL15, CRYZ, RPL3, RLIG1, RPS20, ARSK, DUSP2, SPATA9, LRRC37A3, BEX5, RP11-572P18.1, MBLAC2, MCEE, PALS2, ZNF138, NAP1L4, SLC25A4, CHRNA5, LIPT2,
PCYOX1, SLAIN1, RDM1, PDCD10, ZNF283, ASNSD1, STRN3, CACNA1C, TGIF1, MGAT4A, JAZF1, RPSA, SH2D1A, PKIA, CRTAM, TPT1, ZNF22, PIK3R1, KCNH2, BCAS1, GALNT12, NUP35, RPL35A, RPL4, HABP4,
NEK1, GYPC, SNTG1, CELSR2, DPY19L1P1, ELOA3P, ZNF853, AC024937.6, PHLDB2, PLCXD2, MTRNR2L1, LRRC75A, S1PR1, ARHGEF35, ANKRD36BP2, ZNF525, ACSL6, TRGC1, TLCD4, PRKACB, CRIP2, FAXDC2, PTPN20, CNOT6, MOAP1

Gene set: Methamphetamine-Associated Psychosis Preliminary Report GSE74737 2
Study: GSE74737
